LJP005 MCF10A 24H-neratinib-0.12
Homo sapiens, Enrichr library LINCS L1000 Chem Pert

Set type: genes differentially expressed after treatment with a drug or compound
Resource: https://clue.io/

Up-regulated or higher (143):
ABHD4, ACKR3, ADH1C, ALDH3A1, ALDH3A2, ASPN, ATF3, ATM, BBS1, BCL6, BPIFA1, BTG1, C1RL, CA12, CAPN1, CBLB, CBS, CEBPA, CFB, CFD, CLU, COL18A1, COL3A1, COXFA4L2, CRYAB,
CSTA, CTSD, CYP4B1, DCN, DDR1, DEFB1, EFNA1, EGFL6, EGLN3, EIF4B, ESR1, F13A1, FBLN1, FMO2, FOSB, GAA, GATA3, GATAD1, GLUL, GOLGA8A, GPNMB, GSE1, GSTM3, GUSBP3, H2AC6,
H2BC5, HBB, HCAR3, HILPDA, HMOX1, HPGD, HSPB8, IDS, IFI27, IFITM1, JUN, KLHL24, KRT13, KRT19, KRT4, KRT8, LAMB2, LCN2, LOX, MAOA, MATN2, METRN, MME, MUC1, MUC4,
MXI1, MXRA5, NAV2, NBPF10, NEAT1, NOTCH3, NPIPB3, NQO1, NRCAM, NUMA1, NUPR1, OLFML2A, ORAI3, P4HTM, PAK6, PDLIM1, PGGHG, PHGDH, PIK3R1, PLAAT4, PLCB1, PLPP2, PPL, PSAP, PTN,
RAB25, RARRES1, RARRES2, RASGRP1, RASSF2, RCN1, RETREG1, RIPOR2, RPL39L, RSRP1, RUNX1T1, SAT1, SCNN1A, SCPEP1, SELENBP1, SELENOP, SERPINF1, SLC6A8, SLCO2A1, SOD2, SPATA20, SPINK5, SSPN, STC1, SULF1,
SULT1A1, SYBU, SYNE2, TMPRSS4, TMT1A, TRIM16, TRIM22, TRIM29, TSC22D3, TSKU, TUSC3, VIPR1, WDR45, WFDC2, YPEL5, ZNF264, ZNF652, ZNF91

Down-regulated or lower (145):
- DKK1 (dickkopf Wnt signaling pathway inhibitor 1)
- MAP4K4 (mitogen-activated protein kinase kinase kinase kinase 4)
- HJURP (Holliday junction recognition protein)
- MCM2 (minichromosome maintenance complex component 2)
- IFRD2 (interferon related developmental regulator 2)
- BUB1 (BUB1 mitotic checkpoint serine/threonine kinase)
- COTL1 (coactosin like F-actin binding protein 1)
- RAD51AP1 (RAD51 associated protein 1)
- CCNA2 (cyclin A2)
- DUSP6 (dual specificity phosphatase 6)
- NPY (neuropeptide Y)
- BZW1 (basic leucine zipper and W2 domains 1)
- DLGAP5 (DLG associated protein 5)
- DUSP4 (dual specificity phosphatase 4)
- RRM1 (ribonucleotide reductase catalytic subunit M1)
- FN1 (fibronectin 1)
- CDK1 (cyclin dependent kinase 1)
- TNC (tenascin C)
- SERPINE2 (serpin family E member 2)
- PHLDA2 (pleckstrin homology like domain family A member 2)
- PCNA (proliferating cell nuclear antigen)
- TOP2A (DNA topoisomerase II alpha)
- STMN1 (stathmin 1)
- FOXM1 (forkhead box M1)
- ODC1 (ornithine decarboxylase 1)
- TUBA4A (tubulin alpha 4a)
- HMGA2 (high mobility group AT-hook 2)
- DCK (deoxycytidine kinase)
- KPNA2 (karyopherin subunit alpha 2)
- PRSS2 (serine protease 2)
- CCNB2 (cyclin B2)
- ITGB5 (integrin subunit beta 5)
- MCM5 (minichromosome maintenance complex component 5)
- RUBCNL (rubicon like autophagy enhancer)
- FSCN1 (fascin actin-bundling protein 1)
- RRM2 (ribonucleotide reductase regulatory subunit M2)
- ENC1 (ectodermal-neural cortex 1)
- PLK1 (polo like kinase 1)
- TGFBR2 (transforming growth factor beta receptor 2)
- MELK (maternal embryonic leucine zipper kinase)
- ANP32E (acidic nuclear phosphoprotein 32 family member E)
- MYBL2 (MYB proto-oncogene like 2)
- YKT6 (YKT6 vesicular SNARE protein)
- TACC3 (transforming acidic coiled-coil containing protein 3)
- CENPA (centromere protein A)
- TUBB4B (tubulin beta 4B class IVb)
- ATAD2 (ATPase family AAA domain containing 2)
- ESPL1 (extra spindle pole bodies like 1, separase)
- TGFBI (transforming growth factor beta induced)
- MAD2L1 (mitotic arrest deficient 2 like 1)
- EREG (epiregulin)
- CDKN3 (cyclin dependent kinase inhibitor 3)
- LRRC59 (leucine rich repeat containing 59)
- BIRC5 (baculoviral IAP repeat containing 5)
- CYP1B1 (cytochrome P450 family 1 subfamily B member 1)
- UBE2C (ubiquitin conjugating enzyme E2 C)
- PBK (PDZ binding kinase)
- ZWINT (ZW10 interacting kinetochore protein)
- UBE2S (ubiquitin conjugating enzyme E2 S)
- PRSS3 (serine protease 3)
- FOSL1 (FOS like 1, AP-1 transcription factor subunit)
- THBS1 (thrombospondin 1)
- TUBB6 (tubulin beta 6 class V)
- USP1 (ubiquitin specific peptidase 1)
- MCM10 (minichromosome maintenance 10 replication initiation factor)
- CENPU (centromere protein U)
- INHBA (inhibin subunit beta A)
- SOX9 (SRY-box transcription factor 9)
- SCGB1D2 (secretoglobin family 1D member 2)
- ASF1B (anti-silencing function 1B histone chaperone)
- EZH2 (enhancer of zeste 2 polycomb repressive complex 2 subunit)
- SCGB2A2 (secretoglobin family 2A member 2)
- HBEGF (heparin binding EGF like growth factor)
- CDCA4 (cell division cycle associated 4)
- HMMR (hyaluronan mediated motility receptor)
- CCNF (cyclin F)
- SNRPB (small nuclear ribonucleoprotein polypeptides B and B1)
- TYMS (thymidylate synthetase)
- MCM3 (minichromosome maintenance complex component 3)
- PTTG1 (PTTG1 regulator of sister chromatid separation, securin)
- H4C3 (H4 clustered histone 3)
- MCM4 (minichromosome maintenance complex component 4)
- PTPRN2 (protein tyrosine phosphatase receptor type N2)
- NT5E (5'-nucleotidase ecto)
- TRIP13 (thyroid hormone receptor interactor 13)
- RFC2 (replication factor C subunit 2)
- PARP2 (poly(ADP-ribose) polymerase 2)
- RFC3 (replication factor C subunit 3)
- HMGB2 (high mobility group box 2)
- CDC6 (cell division cycle 6)
- LBR (lamin B receptor)
- PRPF4 (pre-mRNA splicing tri-snRNP complex factor PRPF4)
- NDC80 (NDC80 kinetochore complex component)
- SPDL1 (spindle apparatus coiled-coil protein 1)
- CDCA3 (cell division cycle associated 3)
- CHEK2 (checkpoint kinase 2)
- AURKA (aurora kinase A)
- CSE1L (chromosome segregation 1 like)
- NEK2 (NIMA related kinase 2)
- POLE2 (DNA polymerase epsilon 2, accessory subunit)
- SRM (spermidine synthase)
- TUBG1 (tubulin gamma 1)
- TMEM158 (transmembrane protein 158)
- FEN1 (flap structure-specific endonuclease 1)
- DONSON (DNA replication fork stabilization factor DONSON)
- CDC20 (cell division cycle 20)
- USP7 (ubiquitin specific peptidase 7)
- TMEM97 (transmembrane protein 97)
- ABCE1 (ATP binding cassette subfamily E member 1)
- ETV5 (ETS variant transcription factor 5)
- SMC4 (structural maintenance of chromosomes 4)
- PHLDA1 (pleckstrin homology like domain family A member 1)
- TPX2 (TPX2 microtubule nucleation factor)
- KIF20A (kinesin family member 20A)
- TMPO (thymopoietin)
- NCAPG (non-SMC condensin I complex subunit G)
- VRK1 (VRK serine/threonine kinase 1)
- MCM6 (minichromosome maintenance complex component 6)
- CEP55 (centrosomal protein 55)
- SMC1A (structural maintenance of chromosomes 1A)
- MKI67 (marker of proliferation Ki-67)
- GINS2 (GINS complex subunit 2)
- ASPM (assembly factor for spindle microtubules)
- PCDH9 (protocadherin 9)
- SPRY2 (sprouty RTK signaling antagonist 2)
- CENPN (centromere protein N)
- PRC1 (protein regulator of cytokinesis 1)
- ELP1 (elongator acetyltransferase complex subunit 1)
- ALDH1A3 (aldehyde dehydrogenase 1 family member A3)
- CKS1B (CDC28 protein kinase regulatory subunit 1B)
- DTL (denticleless E3 ubiquitin protein ligase adapter)
- SLC20A1 (solute carrier family 20 member 1)
- PNP (purine nucleoside phosphorylase)
- MALL (mal, T cell differentiation protein like)
- EGR2 (early growth response 2)
- ANXA3 (annexin A3)
- RACGAP1 (Rac GTPase activating protein 1)
- TMSB15A (thymosin beta 15A)
- CDCA8 (cell division cycle associated 8)
- DNAJC9 (DnaJ heat shock protein family (Hsp40) member C9)
- CDC25A (cell division cycle 25A)
- TUBB3 (tubulin beta 3 class III)
- NCAPH (non-SMC condensin I complex subunit H)
- UAP1 (UDP-N-acetylglucosamine pyrophosphorylase 1)
- ME2 (malic enzyme 2)
